Organism: Homo sapiens
Source: Enrichr library LINCS L1000 Chem Pert
Set type: genes differentially expressed after treatment with a drug or compound
Resource: https://clue.io/

Up-regulated or higher (59):
ACAT1, ACOT9, ACTN1, ALDH1A2, BIRC2, C1orf116, CASP7, CCN1, CCR7, CD24, CEMIP2, DAB2, DNAJC12, DPYSL3, ELOVL5, EPCAM, FCMR, FHL2, FOSL1, GAL, GEM, GNAS, GREM1, GSN, HTATIP2,
IGHM, IGL, IL7R, INSM1, JCHAIN, LGALS1, MAP7, MLPH, MT1E, MT1F, MT1G, MT1H, MT1M, MT1X, MYO6, NNMT, PROM1, RAB13, RALB, REXO2, RRAGD, SERPINE1, SOX4, SOX9, TCL1A,
TENT5A, TFPI, TGFBR3, THBS1, TOMM34, TOX3, VAT1, WSB2, ZNF274

Down-regulated or lower (62):
- GPC3 (glypican 3)
- GOLGA8B (golgin A8 family member B)
- C1S (complement C1s)
- HMGA2 (high mobility group AT-hook 2)
- FABP7 (fatty acid binding protein 7)
- TOP2A (DNA topoisomerase II alpha)
- BAD (BCL2 associated agonist of cell death)
- CEBPA (CCAAT enhancer binding protein alpha)
- TTN (titin)
- P3H2 (prolyl 3-hydroxylase 2)
- IGFBP2 (insulin like growth factor binding protein 2)
- MAFB (MAF bZIP transcription factor B)
- NTRK2 (neurotrophic receptor tyrosine kinase 2)
- CX3CR1 (C-X3-C motif chemokine receptor 1)
- PRKCI (protein kinase C iota)
- NEB (nebulin)
- STC2 (stanniocalcin 2)
- CXCL9 (C-X-C motif chemokine ligand 9)
- ATP2B1 (ATPase plasma membrane Ca2+ transporting 1)
- TMEM243 (transmembrane protein 243)
- FTH1 (ferritin heavy chain 1)
- UGT2B28 (UDP glucuronosyltransferase family 2 member B28)
- CDK1 (cyclin dependent kinase 1)
- CSTA (cystatin A)
- SLC1A3 (solute carrier family 1 member 3)
- GLUL (glutamate-ammonia ligase)
- IPO13 (importin 13)
- THY1 (Thy-1 cell surface antigen)
- VSNL1 (visinin like 1)
- FGFBP1 (fibroblast growth factor binding protein 1)
- CDH2 (cadherin 2)
- CHST2 (carbohydrate sulfotransferase 2)
- NOTCH3 (notch receptor 3)
- DMD (dystrophin)
- H4C3 (H4 clustered histone 3)
- NR1H2 (nuclear receptor subfamily 1 group H member 2)
- KRT13 (keratin 13)
- PGM1 (phosphoglucomutase 1)
- GATM (glycine amidinotransferase)
- LGALS3 (galectin 3)
- ALDH3A1 (aldehyde dehydrogenase 3 family member A1)
- UCP2 (uncoupling protein 2)
- GALNT6 (polypeptide N-acetylgalactosaminyltransferase 6)
- MARCHF6 (membrane associated ring-CH-type finger 6)
- SLC16A1 (solute carrier family 16 member 1)
- COBLL1 (cordon-bleu WH2 repeat protein like 1)
- TBC1D9 (TBC1 domain family member 9)
- SPARCL1 (SPARC like 1)
- HMOX1 (heme oxygenase 1)
- HMGCS1 (3-hydroxy-3-methylglutaryl-CoA synthase 1)
- COL5A2 (collagen type V alpha 2 chain)
- COL1A2 (collagen type I alpha 2 chain)
- ADI1 (acireductone dioxygenase 1)
- CA12 (carbonic anhydrase 12)
- ERBB2 (erb-b2 receptor tyrosine kinase 2)
- ATP2B2 (ATPase plasma membrane Ca2+ transporting 2)
- ERBB4 (erb-b2 receptor tyrosine kinase 4)
- LGR5 (leucine rich repeat containing G protein-coupled receptor 5)
- KCNJ2 (potassium inwardly rectifying channel subfamily J member 2)
- TF (transferrin)
- SERPINA1 (serpin family A member 1)
- CD14 (CD14 molecule)

Gene list: LJP007 HEPG2 24H-tivantinib-10
